Set: CPC014 PC3 24H-BRD-K49865102-10.0
Species: Homo sapiens
Database: Enrichr library LINCS L1000 Chem Pert
Set type: genes differentially expressed after treatment with a drug or compound
Resource: https://clue.io/

Up-regulated or higher (15):
ATXN10, CRB1, HUNK, IL12A, INTS9, IPO7, ITPR1, KDM4A, NPAS2, NPRL3, PPP1CA, SLC25A46, SOS2, TAF6, TAPBPL

Down-regulated or lower (16):
ACTR5 AKT1 AP1M2 BDH2 BORCS6 BTC CCND1 CDKN2D CHIC2 CPNE6 DNAI2 EED ESRRA ESS2 GRN PSME2
